Set: FOXD2
Species: Homo sapiens
Database: Harmonizome dataset CM4AI KOLF21J CRISPRi Gene Perturbation Atlas
Set type: gene perturbation
Association: gene-gene perturbation associations by differential expression of gene A following perturbation of gene B
Measurement: gene expression by RNA-seq

Increased expression (202):
CHRM1, KCNE4, TDRD6, SLC39A2, TNIP3, ADH1A, SIGLEC9, SIGLEC5, SIGLEC1, LYVE1, SKOR2, SLC25A41, UNC13C, PKP1, PCDHB1, PRELP, CD6, CFHR4, KCNE1, NPIPA8, APOL3, PIK3R6, PADI1, PPP1R3G, OR51I2,
STOML3, TET2, CD34, KRTAP5-7, KRTAP5-9, PRDM8, SLC22A9, TPPP, AIPL1, KCNJ1, BMP3, DIO3, SLC22A10, FPR1, SPATA22, TMPRSS3, SCPPPQ1, C20orf202, TAF9B, PKD2L1, TMIGD1, ACER1, AVPR1A, GBP6, HAO2,
PHF24, TMEM275, TMEM270, CLEC20A, CIMAP1B, LY6S-AS1, OR7D4, DLK1, OR2A5, PCDHA3, PTPRC, TEX101, CLIP4, MEOX1, PTP4A1, MSX1, MSX2, TACSTD2, PGC, SLC12A3, TAS1R3, HAL, GPR83, NPIPB8, PCDHGC5,
WASL-DT, DCSTAMP, TPPP3, TAS2R50, LRRC25, LGALS12, NOX1, IGIP, ARR3, AQP9, OTC, MAP3K19, POU4F1, HHATL, CST1, SERPINB2, KCNA7, LRRC43, GBX2, RGS8, BPIFB1, IP6K3, TF, TAPBPL, SLC17A8,
CRYBA1, CA5A, SAMD7, P2RX6, IL40, C22orf42, ENTPD8, PSKH2, OAZ3, SIGLEC15, CTRB1, GOLGA6D, LRCOL1, ITGA8, MORC1, POTEI, ADGRF5, ROM1, CFP, NEK8, HSF4, SRD5A2, ZNF831, AGR2, SP100,
CLEC18B, NUTM2A, PHACTR3, PYHIN1, PCDHGB2, PRSS55, CHST5, OLFML1, HORMAD2, KIAA0586, TNS1-AS1, DDTL, EXPH5, TSPAN5, NDUFA2, GCA, PSMD6, HEXD, GUCY1B1, RPRD1B, ATP5MK, ARHGAP33, NELFA, UBB, C19orf25,
RABGAP1L, VSTM2B, ELMOD2, PSCA, NSD3, PGM5, GH1, FHL2, FAM186A, TMC3, PROM1, NCAM1, CFAP100, FLNA, PDCD1, RPA2, C1orf21, DPRX, RUFY4, ABCA7, SLC46A3, WNT5B, SLC16A2, ABCC11, SLC38A8,
IDUA, FLACC1, TERB1, EPHA5, ACOT1, TUBA4B, TAF4, ANKRD11, CFAP20DC, RAB20, CUEDC2, GNA12, CCDC7, SLC7A2, PFN2, CD320, FOXD3, LGALS3BP, MYO1D, NDUFA6, PROX1, ELAVL2, DNPEP, PCDHGB7, KANK3,
PLAGL1, EXT1

Decreased expression (110):
ATP5MGL, CRIP2, VSTM2A, ALDH8A1, PSRC1, HRG, CYGB, MS4A12, IFITM10, SPDYE2B, BNIP3L, TRPM1, LAMP3, ECM1, PTGER2, ASPA, RAB36, TMEM238L, GATA2, AMOT, MLANA, CATSPER3, PCDHA5, FAM153A, ELF4,
SLC26A9, TOMM20L, GJB5, LILRB3, ZMYND12, ZMYND15, SLC38A3, RIBC1, CSTA, ACOX2, RABGGTA, INSM1, ARG1, MPZL2, FRS3, CD53, HLA-B, GTF3C6, C11orf16, SFR1, GALNT1, SSC5D, RAI1, EIF4A2, SLC16A5,
ORAI1, DNAJC19, QARS1, NSL1, MDP1, UAP1L1, RPP14, OTOA, DBNDD2, SLC5A6, LNX2, POLI, WAC, PRRT3, GOLIM4, MCF2L, CARS1, ANKRD7, TLR2, EPHA10, LGR6, TAFA1, LBHD1, CPAMD8, GIPR,
GJA4, CORO7, BST1, WBP2NL, SNPH, RBIS, SEC22A, ATXN7L3, ICAM4, CD99L2, NOX4, DOHH, OPLAH, OCIAD1, MRPL20, SDC2, CAPN15, POLR1E, CATSPERG, SEPTIN7, ELOC, TANC1, KCNS3, ZMIZ2, CUX2,
ATL2, MIIP, UBE2D3, DHRS13, PLAAT5, RNF6, GPX3, FBXO30, PM20D2, ARHGAP11B
